Organism: Homo sapiens
Source: Harmonizome dataset CM4AI KOLF21J CRISPRi Gene Perturbation Atlas
Set type: gene perturbation
Association: gene-gene perturbation associations by differential expression of gene A following perturbation of gene B
Measurement: gene expression by RNA-seq

Increased expression (332):
TMEM132E XCL1 SCARF1 CHAD TRPV3 GRIN3A RGPD4 LRTM3 F5 SMIM17 SMIM10 MYOZ2 SLC15A5 FAM43B CD274 ZNF287 PRSS53 ADAMTS15 FAM153A ANKRD33 C9orf57 PCDHB14 IRF7 TNFRSF19 SLC6A12
POM121L2 CIMAP2 PCDHGA9 GSTT2 LOC122526780 SAPCD1 DHFR2 ART4 TEX29 MYLK3 OTOF ETFBKMT CLDN16 RNASEL SH2D6 KCNJ4 OTUD6A TRPC6 CASP4 OR2J2 TNFSF9 RTP4 SLC26A4 IZUMO3 SERPINA12
PTX3 EGFL6 PNMA3 OR6J1 MUC6 TDO2 MBLAC1 BMF RNF39 SULT1A3 ZNF324B CHL1 KISS1R CX3CR1 COPZ2 S100A1 VCX NPIPA8 MUC20 CHD5 MYO1G TSHZ1 ITIH2 RPEL1 TPPP
ASB17 MYOM3 SLC23A3 MS4A15 MYL3 CHRNB3 RFPL3 FAM221B CXCL1 CA9 BSX RNF133 EXOC1L KRT86 TAF9B ACSL5 TMEM40 ASB5 ZNF441 KCND3 KCND1 GATA1 CCDC42 CNGA4 CNTN5
PRG4 STX11 PNLIPRP2 LINC02798 RAMACL H2AC1 ERFE AOPEP H2BC1 GOLGA6L7 ERVW-1 HAO2 BDKRB2 RAG2 AVPR1A OPRM1 BEST3 OOSP1 IL36G ATP13A5 OR2A1 ELAVL4 KLF11 ZNF98 SLC22A14
HRH4 CD5 SPOCK2 UCN FAM180B AKAP14 ACOT1 PCDHA2 TMEM179 SLC12A1 C1QL4 SLC9A3 GDF10 AWAT2 NPIPB9 C10orf67 CD79A SP140 OR8D4 VSX2 TRIM60 MS4A4E NUTM2D CERKL RAD51AP2
ZDHHC11B BTNL2 CXCR5 STAMBPL1 CTAGE9 FAM222A PKDREJ KCNF1 SLC6A13 ENTPD3 EDN3 OR56A4 TTLL10 TBC1D26 TBC1D21 PRSS55 HSPB9 PLA2G4D GP1BB BAIAP3 PCDHGB2 TMEM102 CCDC154 CCL27 KCNK4
PCDH17 SLC22A24 TPSAB1 MYADML2 ADAP1 CITED1 GJB6 G3BP1 CNR2 GBX1 MAP1A MAP10 DRC7 NLRP14 FLRT3 IDI2 F13B PCBP4 KLK15 SFRP4 EGR3 MDGA1 CFAP47 TRAPPC8 PRR30
ZC3H12A RBM24 NTN5 INSM1 ART1 ALLC WFDC13 CACNA2D4 CD36 RNASE9 GRAPL SPINT4 MAGEC3 LOXL4 OR52I2 KCNH3 SERPINB4 MSLN LRRC38 ATP6V0D2 C10orf90 SHBG RERGL PADI4 LST1
FAM161B FGF8 PCDHGA11 CBFA2T3 USP17L7 TMEM184A FLT1 PXT1 TIMM8A SLC25A33 KCNH6 NMNAT3 CFAP92 PGM1 CFAP221 LSM1 TMEM154 ITGB4 ATG2B BASP1 ASPSCR1 SLC43A1 TLE1 SERHL2 NATD1
CHODL PPP2R2B OXCT1 ADAMTS20 RMP64 GRIN2B CDH2 DUSP12 BRAP YY1 C2CD5 CHSY1 SLC7A2 METTL4 TMX3 PHF21B GPATCH2L TRIM69 ITGAV TNK2 TRIM24 ACP3 LYPD6 RNASEK CAMLG
AGER CDH26 TMEM213 STKLD1 STK33 ZNF302 LRRC17 PRIM1 UBXN8 SLC2A6 TMEM60 TBPL1 XKR6 LPAR1 ZNF521 NOAZFP ZC3H15 AKAP17A TPT1 ZRANB2 CSNK1A1 CFAP96 FGFR4 SGPL1 PDZD4
ALDH7A1 NIBAN1 SYN3 IPPK TTK FAM184B IGSF3 PIPOX CLCC1 PELO ARGLU1 CPSF7 PPIL6 TRPS1 LMBR1L DNM3 HAPSTR1 B3GAT1 KDR AFG2B RPS20 USH1C IL3RA CRKL HSPA12A
STAG1 VPS13B SPACA6 WFDC2 ZNF138 TAFA2 C19orf53

Decreased expression (178):
TMEM115, SFN, GPR108, SLC6A6, ZNF582, NHP2, TBX20, DPF3, BIK, CFAP144, LEF1, KPNA4, GJD3, SHC4, RBPMS, SEMG1, C10orf95, IGFL4, MDH1B, UTRN, RPL3L, TNFSF13, FAM86B2, LOC105378220, KCNJ8,
CNDP1, ZBTB49, MRPL53, SLIRP, EEF1B2, EPSTI1, PNMA6A, GSTP1, DLK1, RPS26, NFATC2, NAT2, CCNA1, CTSO, ARL9, GRIA4, PAPOLB, PLA2G7, ENO3, C11orf65, MLANA, RPGRIP1, TMEM201, HOGA1, NUTM1,
TCTN2, LDB3, CLUL1, FAM3C, TMEM248, FKBP4, RNF208, TASOR, SLC41A1, LSM7, DIAPH2, RPL24, CADM1, GPR27, TMCO1, WNT3, RAB9B, ABHD16A, FUT2, REXO4, GABARAPL1, MSI2, CALM2, ATP5F1E, NPC2,
ZMYM6, MIGA2, UBR5, SRP19, ST13, OPA1, NIPBL, NPIPB11, DUSP28, UTP3, RPSA, EML2, DEPDC1, NASP, UST, C2orf68, PIK3C2A, RHBDF1, PRDX1, RYR2, ENDOD1, MAP2K1, PRKAA1, TSC2, RPL12,
NEMP1, SUCLG1, HTR7, PRELID1, ACVR1C, ACTB, GPT2, NFAT5, GTF2F1, NUBP2, SIGMAR1, ACAD11, MLLT11, ATP5MK, ROBO2, PTH2R, HSH2D, FRZB, XKR9, C19orf73, HLA-F, TRIM47, BBS12, RAB28, ERVH48-1,
NRSN2, BEND3, CENPO, TTLL12, RBM3, PRPS1, H2BC9, KPNA2, PCNX3, SLC25A13, KCND2, RLIM, PIEZO2, RPL23, LIN28A, PIGV, FMC1, SERP1, MLF2, CSMD1, RPL14, TRPM3, CADM2, NR5A2, AKR7A2,
ELK1, BTBD8, RRAGB, TTLL1, CKS2, PIEZO1, TXNL4A, KDELR1, ADISSP, SLC12A9, NEK6, KCTD16, FAM216A, ZBTB45, ZNF311, ACOT6, PPA1, NEGR1, NAE1, CCNK, H3-3A, CLIC1, OGT, POLE2, HS3ST5,
ZNF267, MX2, TMEM14C

Gene list: CBLL1
Cbl proto-oncogene-like 1, E3 ubiquitin protein ligase. This gene encodes an E3 ubiquitin-ligase for the E-cadherin complex and mediates its ubiquitination, endocytosis, and degradation in the lysosomes. The encoded protein contains a RING-finger domain and is also thought to have a role in control of cell proliferation. A related pseudogene has been identified on chromosome X. Alternative splicing results in a non-coding transcript variant. [provided by RefSeq, Aug 2011] (NCBI Entrez Gene Database, 79872)
